Organism: Homo sapiens
Source: Harmonizome dataset LINCS L1000 CMAP Chemical Perturbation Consensus Signatures
Set type: small molecule perturbation
Association: gene-small molecule associations by differential expression of gene following small molecule perturbation
Measurement: gene expression by L1000 assay

Increased expression (3):
- DFFB (DNA fragmentation factor subunit beta)
- NFKBIB (NFKB inhibitor beta)
- NFKB2 (nuclear factor kappa B subunit 2)

Decreased expression (1):
- STUB1 (STIP1 homology and U-box containing protein 1)

Set: GGTI-298
